Organism: Homo sapiens
Source: Enrichr library RNAseq Automatic GEO Signatures Human
Set type: genes differentially expressed between conditions of a GEO RNA-seq study

Up-regulated or higher (249):
ADARB1, AIF1L, AKT3, AL589743.1, AMZ2, ANXA5, AP1S2, APOE, ARNT2, ARPC1B, ASAP1, ASPNAT, ATP6V1C1, ATP8B2, ATRN, BACE2, BEX3, BGN, BICD1, BIRC7, BPHL, C1orf216, CALU, CAV2, CBARP,
CBX4, CBX8, CCDC88A, CD63, CDH19, CELSR2, CENPF, CEP15, CEP170, CERS4, CHST10, CHST11, CLCN5, CLCN7, CMTM3, CPNE1, CRIP2, CRISPLD1, CRTAP, CTHRC1, CTSF, CTSL, CYP27A1, CYTH3, DCBLD2,
DIP2C, DISC1, DNMT3B, DPP7, DSTYK, DUSP4, DUXAP9, EFR3B, ELOVL5, ETV5, EVA1A, FADS1, FAM217B, FBXO7, FGD1, FOXD3, FOXRED2, FRG1BP, FRMD6, GAS1, GAS7, GJC1, GLUD2, GPM6B, GPNMB,
GPR137B, GPR180, GPR19, GPX8, GRINA, GYG2, H1-9P, H2AC25, HECTD2, HFM1, HLTF, HMCN1, HOXC6, HOXC9, HPS4, HSD17B14, HSP90AB1, HSPA8P1, IFI16, IGSF11, IGSF3, IMMP2L, INPP5F, ISYNA1, KCTD15,
KIAA1614, KIFC3, KIRREL1, LAGE3, LAMP2, LAPTM4B, LAS1L, LDHB, LDLRAD3, LINGO1, LIX1L, MAGED2, MAGI2, MAP4K4, MBTPS2, MCRIP1, METRN, MFAP3L, MFGE8, MFSD12, MGP, MIMS2, MITF, MLANA, MPDZ,
MRPS21, MSN, MTCL2, MTSS2, MYO5A, NANP, NAP1L1, NCKAP5L, NELFCD, NKAIN4, NRSN2, NUCKS1, NUDT3, OSBPL1A, OSBPL8, P2RX7, PABPC1L, PACSIN3, PARVB, PAX3, PHLDA1, PHLDA3, PIP4P2, PJA1, PLCG1,
PLEKHO2, PLOD1, PLOD3, PLP1, PLS3, PLXNA1, PLXNB3, POLR2F, PPM1F, PPT1, PRAME, PSMB4, PSRC1, PTPN14, PXDC1, QKI, RAD54B, RASSF8, RCBTB1, RDX, RENBP, RHOQ, RIMKLB, RNF144A, RO60,
ROPN1, ROPN1B, RRAGD, RTL8A, RTL8C, SCARF2, SCUBE3, SDC3, SELENON, SERPINE2, SGK1, SHISA4, SIRPA, SLC19A2, SLC23A2, SLC25A13, SLC27A1, SLC35B4, SLC39A6, SMIM29, SMO, SNCA, SOX10, SOX5, SPART,
SPIRE1, SPP1, SRGAP2, SRGAP2B, SRGAP2C, SRPK2, SRPX, ST3GAL3, ST3GAL6, ST6GALNAC2, STK32A, STMN1, STX7, STXBP1, SYDE1, SYNGR1, TBC1D16, TBC1D24, TCEA2, TCEAL4, TEAD1, TEAD2, TMEM121, TMEM230, TOP1MT,
TRIB2, TRIB3, TRIP6, TRO, TSEN15, TSPAN4, TTC7B, TTYH3, TYRO3, UBA2, UBAP2L, UBE2H, USP13, VAT1, VIM, VMA21, WDR91, WWC2, ZCCHC17, ZNF362, ZNF449, ZNF512B, ZNF697, ZNF74

Down-regulated or lower (250):
A1CF, ABCC3, ABO, AC000111.4, ACVRL1, ADAM28, ADH1C, AGR2, AGR3, ANKS4B, AOC1, AP1M2, APOBR, ARHGAP27, ARHGAP44, ARHGAP8, ARHGEF38, ARL14, ATOH1, ATP2C2, B3GALT5, B3GNT3, B3GNT6, BCAS1, BCL2L14,
BCL2L15, BICDL2, BNIP5, BSPRY, BTNL3, C19orf33, C6orf132, C9orf152, CAMK1D, CASZ1, CBLC, CCDC68, CD24, CDC50B, CDCP1, CDH17, CDHR1, CDX1, CDX2, CEACAM5, CEACAM6, CEACAM7, CFTR, CGN, CHGA,
CLCA1, CLDN3, CLDN4, CLDN7, CLDN8, CLIC5, CLRN3, COL17A1, CPA6, CRB3, CWH43, CXADR, DDC, DNMBP, DSC2, EFNA2, EGFR, ELAPOR1, ELF3, EPB41L4B, EPCAM, EPHA10, EPN3, EPPK1, EPS8L3,
ERN2, ESRP2, EXPH5, F2RL1, FAM110C, FAM3D, FCGBP, FERMT1, FOXA2, FUT3, FUT6, GALNT4, GCG, GCNT3, GDA, GGT6, GIPC2, GMDS, GPA33, GPR15LG, GPR160, GPR35, GPX2, GRHL2, HEPACAM2,
HEPH, HES2, HID1, HNF1A, HNF1B, HNF4A, HNRNPA1P17, HSD11B2, HTR4, IGHA2, IGHE, IGHV4-55, IHH, IL22RA1, INSM1, IRF6, ITLN1, KB-1247B1.1, KCNK1, KLF5, KLK1, KRT19, KRT20, KRT8, LGALS4,
LIPH, LLGL2, LRATD1, LRIT2, LRRC26, MAL2, MALL, MAPK13, MARVELD2, MCTP2, MEP1A, MISP, MS4A8, MUC1, MUC12, MUC13, MUC2, MUC3A, MUC4, MUC5B, MXD1, MYO1A, MYO7B, NEU4, NPNT,
NPY4R, NR3C2, NR5A2, NXPE1, NXPE2, NXPE4, OVOL1, OVOL2, P2RX1, PARM1, PBX1, PHGR1, PIGR, PITPNM3, PKP2, PLEKHG6, PLS1, POF1B, PPP1R14D, PRAC1, PRR15, PRR15L, PRR5L, PRSS3, PRSS8,
QTRT1P1, RAB19, RAB25, RAD17P1, RASSF6, RBM47, RETNLB, RFX6, RIMBP2, RNF186, RP11-1396O13.1, RP11-172C16.4, RP11-77K12.7, RPL9P28, S100A14, SACK1B, SACK1E, SAMD12, SCGN, SCNN1A, SDR42E1, SEMA4G, SGPP2, SH3RF2, SHANK2,
SI, SIDT1, SLC13A2, SLC26A3, SLC39A5, SLC44A4, SLC5A1, SLC60A1, SLC9A2, SMIM22, SOWAHB, SPACA4, SPDEF, SPINT2, SST, ST14, ST6GALNAC1, ST6GALNAC6, STYK1, SYT13, THSD4, TJP3, TMC4, TMC5, TMCC3,
TMEM125, TMEM184A, TMEM238L, TMEM45B, TMIGD1, TMPRSS2, TMPRSS4, TNFRSF11A, TPH1, TPSG1, TRABD2A, TRIM10, TRIM15, TSPAN1, TSPAN15, TSPAN8, TTC22, UGT1A4, UGT1A5, UGT2A3, USH1C, VIL1, VSIG2, YBX1P7, ZG16

Gene set: Re-Induction Baruch Science 2020 GSE162436 2
Study: GSE162436
